Organism: Homo sapiens
Source: Enrichr library LINCS L1000 Chem Pert
Set type: genes differentially expressed after treatment with a drug or compound
Resource: https://clue.io/

Up-regulated or higher (76):
ABCD3, ABI2, ACAT2, ADK, ANKRD26, APBB2, APOOL, ARID3B, ASCL1, ATF4, AURKA, BFSP2, BIRC2, BMP15, C1GALT1, C2CD5, C2orf72, CA14, CACTIN, CAPN1, CAPN10, CAST, CBLL1, CCDC25, CCDC92,
CDHR1, CDT1, CEP76, CGREF1, COL1A1, COQ8A, CUL9, CYP2W1, DENR, DNMT1, DPT, DR1, ELOC, EPHX2, EPOR, ERG, ERLIN1, EXOSC4, FPGS, FRS2, FTSJ1, GORASP2, GP9, GTF2H3, H3-3B,
HIGD1B, HIGD2A, IER3, IL27RA, INPP4A, ITGA4, JPT2, KLHL20, KPNB1, L1CAM, L1TD1, NR4A3, NRG1, OR7C1, PYY, SFRP1, SMC1A, SMYD3, SPAG4, SQOR, TBP, TLCD3A, TRAPPC3, TRIM13, VWA7,
ZXDB

Down-regulated or lower (94):
- ABHD2 (abhydrolase domain containing 2, acylglycerol lipase)
- ACOT7 (acyl-CoA thioesterase 7)
- ALPK1 (alpha kinase 1)
- ALX3 (ALX homeobox 3)
- AOAH (acyloxyacyl hydrolase)
- ARFIP1 (ARF interacting protein 1)
- ARHGAP29 (Rho GTPase activating protein 29)
- ARL6IP4 (ARF like GTPase 6 interacting protein 4)
- ARSJ (arylsulfatase family member J)
- ASMT (acetylserotonin O-methyltransferase)
- ASPN (asporin)
- ATP2A3 (ATPase sarcoplasmic/endoplasmic reticulum Ca2+ transporting 3)
- ATP2C1 (ATPase secretory pathway Ca2+ transporting 1)
- B4GALT1 (beta-1,4-galactosyltransferase 1)
- CABIN1 (calcineurin binding protein 1)
- CALML5 (calmodulin like 5)
- CCDC88A (coiled-coil and HOOK domain protein 88A)
- CEP290 (centrosomal protein 290)
- CHL1 (cell adhesion molecule L1 like)
- CLEC7A (C-type lectin domain containing 7A)
- CNOT7 (CCR4-NOT transcription complex subunit 7)
- CNOT8 (CCR4-NOT transcription complex subunit 8)
- COBLL1 (cordon-bleu WH2 repeat protein like 1)
- COL6A1 (collagen type VI alpha 1 chain)
- CPOX (coproporphyrinogen oxidase)
- CSNK1G1 (casein kinase 1 gamma 1)
- DHDDS (dehydrodolichyl diphosphate synthase subunit)
- DOC2B (double C2 domain beta)
- DPF2 (double PHD fingers 2)
- DPP6 (dipeptidyl peptidase like 6)
- DTNA (dystrobrevin alpha)
- DYRK3 (dual specificity tyrosine phosphorylation regulated kinase 3)
- EIF2B3 (eukaryotic translation initiation factor 2B subunit gamma)
- EPS15 (epidermal growth factor receptor pathway substrate 15)
- ETF1 (eukaryotic translation termination factor 1)
- EXTL3 (exostosin like glycosyltransferase 3)
- FMO2 (flavin containing dimethylaniline monoxygenase 2)
- FOXM1 (forkhead box M1)
- GAR1 (GAR1 ribonucleoprotein)
- GART (phosphoribosylglycinamide formyltransferase, phosphoribosylglycinamide synthetase, phosphoribosylaminoimidazole synthetase)
- GNAT1 (G protein subunit alpha transducin 1)
- GRM2 (glutamate metabotropic receptor 2)
- HDAC6 (histone deacetylase 6)
- HEMK1 (HemK methyltransferase 1, mitochondrial release factors N(5)-glutamine)
- IPO13 (importin 13)
- IPO7 (importin 7)
- KDSR (3-ketodihydrosphingosine reductase)
- KRT84 (keratin 84)
- LGALS8 (galectin 8)
- LHX2 (LIM homeobox 2)
- LILRB3 (leukocyte immunoglobulin like receptor B3)
- LPGAT1 (lysophosphatidylglycerol acyltransferase 1)
- NOX1 (NADPH oxidase 1)
- NRSN2 (neurensin 2)
- OAZ2 (ornithine decarboxylase antizyme 2)
- OPLAH (5-oxoprolinase, ATP-hydrolysing)
- PAICS (phosphoribosylaminoimidazole carboxylase and phosphoribosylaminoimidazolesuccinocarboxamide synthase)
- PCLAF (PCNA clamp associated factor)
- PIH1D1 (PIH1 domain containing 1)
- PIK3C3 (phosphatidylinositol 3-kinase catalytic subunit type 3)
- POLR1HASP (POLR1H antisense, pseudogene)
- PPP1R13L (protein phosphatase 1 regulatory subunit 13 like)
- PPP2R5D (protein phosphatase 2 regulatory subunit B'delta)
- PRKACA (protein kinase cAMP-activated catalytic subunit alpha)
- RASGRP2 (RAS guanyl releasing protein 2)
- SERPINA6 (serpin family A member 6)
- SMNDC1 (survival motor neuron domain containing 1)
- SPEN (spen family transcriptional repressor)
- SYT1 (synaptotagmin 1)
- SYT11 (synaptotagmin 11)
- TAF6 (TATA-box binding protein associated factor 6)
- TASP1 (taspase 1)
- TATDN2 (TatD DNase domain containing 2)
- TCF12 (transcription factor 12)
- TIPARP (TCDD inducible poly(ADP-ribose) polymerase)
- TMEM242 (transmembrane protein 242)
- TNIP1 (TNFAIP3 interacting protein 1)
- VPS28 (VPS28 subunit of ESCRT-I)
- ZNF783 (zinc finger protein 783)
- ZNF79 (zinc finger protein 79)
- ZNF839 (zinc finger protein 839)
- ZNF84 (zinc finger protein 84)
- ZNF93 (zinc finger protein 93)
- ZNHIT1 (zinc finger HIT-type containing 1)
- ZNHIT2 (zinc finger HIT-type containing 2)
- ZNHIT6 (zinc finger HIT-type containing 6)
- ZNRF4 (zinc and ring finger 4)
- ZP2 (zona pellucida glycoprotein 2)
- ZPBP (zona pellucida binding protein)
- ZRSR2 (zinc finger CCCH-type, RNA binding motif and serine/arginine rich 2)
- ZSCAN12 (zinc finger and SCAN domain containing 12)
- ZSCAN16 (zinc finger and SCAN domain containing 16)
- ZYX (zyxin)
- ZZEF1 (zinc finger ZZ-type and EF-hand domain containing 1)

Set: CPC006 WSUDLCL2 6H-BRD-K17140735-11.1
